Organism: Homo sapiens
Source: Enrichr library LINCS L1000 Chem Pert
Set type: genes differentially expressed after treatment with a drug or compound
Resource: https://clue.io/

Up-regulated or higher (101):
- IL17RC (interleukin 17 receptor C)
- TAOK2 (TAO kinase 2)
- POLR2I (RNA polymerase II subunit I)
- MTMR7 (myotubularin related protein 7)
- PATJ (PATJ crumbs cell polarity complex component)
- ZNF83 (zinc finger protein 83)
- HMGA2 (high mobility group AT-hook 2)
- ADK (adenosine kinase)
- RREB1 (ras responsive element binding protein 1)
- L1CAM (L1 cell adhesion molecule)
- BEX4 (brain expressed X-linked 4)
- WASHC3 (WASH complex subunit 3)
- DPF2 (double PHD fingers 2)
- SHTN1 (shootin 1)
- EAPP (E2F associated phosphoprotein)
- PPFIBP2 (PPFIB scaffold protein 2)
- MYO10 (myosin X)
- BAG3 (BAG cochaperone 3)
- NRP1 (neuropilin 1)
- ITIH4 (inter-alpha-trypsin inhibitor heavy chain 4)
- NPY (neuropeptide Y)
- KAT8 (lysine acetyltransferase 8)
- NR0B2 (nuclear receptor subfamily 0 group B member 2)
- LSM14A (LSM14A mRNA processing body assembly factor)
- CLIP1 (CAP-Gly domain containing linker protein 1)
- ERG28 (ergosterol biosynthesis 28 homolog)
- PPFIBP1 (PPFIB scaffold protein 1)
- NCR3 (natural cytotoxicity triggering receptor 3)
- PTGES (prostaglandin E synthase)
- PPP1R14B (protein phosphatase 1 regulatory inhibitor subunit 14B)
- BCAR3 (BCAR3 adaptor protein, NSP family member)
- HNRNPA3 (heterogeneous nuclear ribonucleoprotein A3)
- EXT1 (exostosin glycosyltransferase 1)
- INTS9 (integrator complex subunit 9)
- CCND1 (cyclin D1)
- COCH (cochlin)
- HTR5A (5-hydroxytryptamine receptor 5A)
- ADA (adenosine deaminase)
- KCNMA1 (potassium calcium-activated channel subfamily M alpha 1)
- TDRD3 (tudor domain containing 3)
- NPRL3 (NPR3 like, GATOR1 complex subunit)
- CGA (glycoprotein hormones, alpha polypeptide)
- DNMT3A (DNA methyltransferase 3 alpha)
- HACL2 (2-hydroxyacyl-CoA lyase 2)
- HUNK (hormonally up-regulated Neu-associated kinase)
- UBR7 (ubiquitin protein ligase E3 component n-recognin 7)
- PRDM5 (PR/SET domain 5)
- EHD2 (EH domain containing 2)
- HYOU1 (hypoxia up-regulated 1)
- GAPDH (glyceraldehyde-3-phosphate dehydrogenase)
- SMC3 (structural maintenance of chromosomes 3)
- NCR1 (natural cytotoxicity triggering receptor 1)
- FRZB (frizzled related protein)
- PPIA (peptidylprolyl isomerase A)
- DIMT1 (DIM1 rRNA methyltransferase and ribosome maturation factor)
- PMEPA1 (prostate transmembrane protein, androgen induced 1)
- TBX2 (T-box transcription factor 2)
- EPS15 (epidermal growth factor receptor pathway substrate 15)
- PRNP (prion protein (Kanno blood group))
- TAF6 (TATA-box binding protein associated factor 6)
- NPEPL1 (aminopeptidase like 1)
- IER3IP1 (immediate early response 3 interacting protein 1)
- INHBE (inhibin subunit beta E)
- SDHD (succinate dehydrogenase complex subunit D)
- INF2 (inverted formin 2)
- CTTN (cortactin)
- MT1G (metallothionein 1G)
- TCF12 (transcription factor 12)
- NPHP4 (nephrocystin 4)
- NPM1 (nucleophosmin 1)
- DTNA (dystrobrevin alpha)
- RASA1 (RAS p21 protein activator 1)
- PIGF (phosphatidylinositol glycan anchor biosynthesis class F)
- YRDC (yrdC N6-threonylcarbamoyltransferase domain containing)
- RPA1 (replication protein A1)
- PTPN21 (protein tyrosine phosphatase non-receptor type 21)
- PREPL (prolyl endopeptidase like)
- ANO10 (anoctamin 10)
- MEIS3P1 (Meis homeobox 3 pseudogene 1)
- NPAS2 (neuronal PAS domain protein 2)
- NFIB (nuclear factor I B)
- LY75 (lymphocyte antigen 75)
- TCF3 (transcription factor 3)
- REEP4 (receptor accessory protein 4)
- TM4SF1 (transmembrane 4 L six family member 1)
- IL22RA1 (interleukin 22 receptor subunit alpha 1)
- HUS1 (HUS1 checkpoint clamp component)
- MARS1 (methionyl-tRNA synthetase 1)
- HAVCR1 (hepatitis A virus cellular receptor 1)
- SYNRG (synergin gamma)
- NR4A3 (nuclear receptor subfamily 4 group A member 3)
- MAP2K2 (mitogen-activated protein kinase kinase 2)
- HSPG2 (heparan sulfate proteoglycan 2)
- IFT81 (intraflagellar transport 81)
- ADGRL4 (adhesion G protein-coupled receptor L4)
- MICALL1 (MICAL like 1)
- IL16 (interleukin 16)
- IL27RA (interleukin 27 receptor subunit alpha)
- MSX1 (msh homeobox 1)
- NBR1 (NBR1 autophagy cargo receptor)
- MFNG (MFNG O-fucosylpeptide 3-beta-N-acetylglucosaminyltransferase)

Down-regulated or lower (41):
- CENPM (centromere protein M)
- APBB2 (amyloid beta precursor protein binding family B member 2)
- GATA3 (GATA binding protein 3)
- CIB2 (calcium and integrin binding family member 2)
- BLVRA (biliverdin reductase A)
- RAB27A (RAB27A, member RAS oncogene family)
- BMP1 (bone morphogenetic protein 1)
- AFM (afamin)
- UBE3C (ubiquitin protein ligase E3C)
- GP2 (glycoprotein 2)
- ASAP3 (ArfGAP with SH3 domain, ankyrin repeat and PH domain 3)
- POLB (DNA polymerase beta)
- IL13RA1 (interleukin 13 receptor subunit alpha 1)
- BCL7A (BAF chromatin remodeling complex subunit BCL7A)
- ESRRA (estrogen related receptor alpha)
- NOP16 (NOP16 nucleolar protein)
- GGA1 (golgi associated, gamma adaptin ear containing, ARF binding protein 1)
- AMT (aminomethyltransferase)
- GCAT (glycine C-acetyltransferase)
- CCL19 (C-C motif chemokine ligand 19)
- ADCY2 (adenylate cyclase 2)
- ABHD2 (abhydrolase domain containing 2, acylglycerol lipase)
- CYP1A1 (cytochrome P450 family 1 subfamily A member 1)
- CCN2 (cellular communication network factor 2)
- DEPDC5 (DEP domain containing 5, GATOR1 subcomplex subunit)
- MMP1 (matrix metallopeptidase 1)
- EEF1D (eukaryotic translation elongation factor 1 delta)
- BCAT1 (branched chain amino acid transaminase 1)
- FGFR4 (fibroblast growth factor receptor 4)
- CEP83 (centrosomal protein 83)
- AJAP1 (adherens junctions associated protein 1)
- LINC01565 (long independently transcribed non-coding RNA 1565)
- USP14 (ubiquitin specific peptidase 14)
- TOP2A (DNA topoisomerase II alpha)
- DNAJC22 (DnaJ heat shock protein family (Hsp40) member C22)
- IKBKE (inhibitor of nuclear factor kappa B kinase subunit epsilon)
- B3GALT2 (beta-1,3-galactosyltransferase 2)
- CHI3L1 (chitinase 3 like 1)
- ARF1 (ARF GTPase 1)
- GABRR2 (gamma-aminobutyric acid type A receptor subunit rho2)
- AMZ2 (archaelysin family metallopeptidase 2)

Gene list: CPC013 HA1E 6H-BRD-K64525051-10.0
